Organism: Mus musculus
Source: Enrichr library RNAseq Automatic GEO Signatures Mouse
Set type: genes differentially expressed between conditions of a GEO RNA-seq study

Up-regulated or higher (250):
5730409E04Rik, 6430548M08Rik, Abhd8, Ache, Acot7, Adcy9, Adora1, Ahcy, Ak1, Aldoc, Als2, Amigo1, Dao, Ap1b1, Ap3m2, Aplp1, Aqp6, Arhgap23, Arhgap44, Arhgef17, Atg13, Atp1a1, Atp2a3, B430305J03Rik, Bcl6,
Bhlhe40, Camk1, Camk1d, Camk2b, Camkk1, Camta2, Cbln3, Cbx7, Ccdc85b, Ccdc92, Cdc42ep1, Cdip1, Chga, Chpf, Ckb, Clu, Cmtm5, Cnnm1, Cntnap1, Copg1, Cracdl, Crtam, Csrp1, Ctsb, Cyfip2,
Ddx24, Dennd4b, Dgkg, Diras1, Dlc1, Dnajb2, Dnm1, Ece1, Eef1a2, Eeig1, Emc10, Eml3, Enho, Hlf, Ephx1, Etl4, Exph5, Ezh1, Faap20, Faim2, Fam135b, Fam219a, Fam234b, Fbxl16, Fbxo2,
Fbxo31, Flywch1, Fto, Gaa, Gabrd, Garem2, Gga1, Gm10146, Gm10177, Gm10221, GM20390, Gm7336, Got1, Gpd1, Gpr68, Grhpr, Gstm1, Gstp1, Hapln4, Hcn2, Hpcal1, Hspbp1, Icmt, Ifitm10, Ilrun,
Inpp5j, Irf2bp1, Itgb5, Itm2c, Itpk1, Jade2, Jup, Kank2, Kcnab2, Kcng4, Kcnh2, Kcnj9, Lcat, Lgi2, Lgi3, Lgi4, Lrig1, Lrtm2, Lynx1, Map2k1, Mapk11, Mapk12, Mapk8ip2, Mapk8ip3, Mboat7,
Med9, Megf8, Metrn, Mfn2, Mical2, Mpp2, Mroh1, mt-Co2, Mt3, Psap, N4bp1, Nat8l, Ncdn, Nckipsd, Ndrg1, Ndufs7, Ndufv1, Neurl1a, Nherf1, Nherf2, Nipal3, Nptx1, Nr1d1, Nrsn2, Nsf,
Ntsr2, Pacsin3, Panx2, Patj, Pcif1, Pcsk1n, Pdk2, Pdxk, Pef1, Peli3, Pfkm, Phospho1, Pianp, Pink1, Pip4k2c, Pitpnm3, Pkm, Plekhb1, Plk5, Pnkd, Pnma8b, Pnpo, Ppp2r1a, Prag1, Prepl,
Prkar1b, Prkcz, Prxl2b, Psd, Psmb5, Ptprn2, Pygm, Qdpr, Rab11fip5, Rap1gap, Rasgef1a, Retreg2, Rims3, Rnf123, Rnf208, Rorc, Rps12, Rps13-ps1, Rpusd1, Rragd, Rusc2, Sall2, Scn1b, Scn2b, Scx,
Sdha, Sema6b, Sema7a, Serpinb1a, Sez6l2, Sipa1l1, Slc12a5, Slc25a11, Slc25a22, Slc25a29, Slc6a17, Snph, Snrk, Sorl1, Spr, Spryd3, Sqstm1, St3gal2, Stard10, Stat5b, Stx1b, Stxbp1, Svep1, Svop, Syde1,
Syn1, Syngr1, Syt2, Tef, Tesc, Them6, Tmem109, Tmem151a, Tmem59l, Tnk2, Tom1l2, Trim32, Tspan18, Tspan7, Tuba1b, Tyro3, Uba52rt, Ube2z, Usp2, Vps18, Wars1, Wbp2, Ypel3, Zbtb4, Znfx1

Down-regulated or lower (250):
2610008E11Rik, 9330132A10Rik, 9930111J21Rik2, Abhd17b, Acvr2a, Adam10, Adamts18, Adgrl4, AF529169, Akap5, Amy1, Ankrd12, Ap1s3, Ap3s1, Apc, Arglu1, Arl4a, Asxl3, Atp11c, Atrx, B3galt2, Basp1, BC005561, Bicd1, Bmi1,
Bmp1, Brwd3, C77370, Cacna2d1, Cask, Ccar1, Ccdc141, Ccdc50, Ccdc88a, Ccnd2, Ccnl1, Ccnt2, Cd24a, Chuk, Cilk1, Cirsr, Clk1, Clk4, Cpsf6, Crebzf, Csde1, Cspp1, Cxadr, Cxcl12, Cyp51,
Dcx, Ddx3y, Dock11, Dpysl2, Dpysl3, Dzip3, Eif2s3y, Elavl4, Elovl2, Eml5, Enpp6, Erbb4, Ergic2, Exoc5, Ezh2, Fam135a, Fbn1, Fgd4, Flna, Fmnl2, Fnbp1l, Foxn2, Frmd4a, Fubp1, G2e3,
Glce, Gm17132, GM21750, GM21962, Gm28661, Gm3375, Gm37515, Gm38393, Gm42669, Gm42718, Gm42785, Gm42927, Gm43540, Gm45038, Gng12, Gria2, Grik2, Grin2b, Grk4, Guf1, H3f3a, Hccs, Hectd2, Homer2, Hook1,
Idh1, Igsf10, Igsf3, Ints6l, Itgb1, Kcnb2, Kcnk2, Kdm5d, Krit1, Ktn1, Lcorl, Lin7c, Lrp8, Lrrtm2, Luc7l2, Luc7l3, Lzts1, Map3k1, Mapre1, Marchf7, Marcks, Marcksl1, Mbtd1, Mmp16, Msi2,
mt-Nd3, Mtdh, Mtrnr2l7, Myef2, N4bp2, Nae1, Nasp, Nav1, Nectin3, Neto2, Nfia, Nfib, Nid1, Nkd1, Nktr, Nyap2, Ogt, Or51ab3, Pabpn1, Paxbp1, Pds5a, Peli1, Peli2, Phf14, Phf20l1,
Phip, Pign, Plod2, Pnisr, Pnn, Ppp1r14c, Prpf39, Prpf40a, Prpf4b, Pten, Ptn, Ptprb, Purb, Qki, Rb1, Rbm25, Rbm5, Rc3h2, Rcor3, Rgs5, Rimklb, Rnpc3, Robo2, Rock1, Rras2,
Rsrc2, Sanbr, Scai, Sema3a, Sema3d, Sema6a, Septin2, Septin7, Sf3b1, Sh3bgrl, Slc25a36, Smc4, Snapc3, Socs2, Sox11, Sox4, Spast, Spock3, Srek1, Srsf1, Srsf11, Srsf2, Srsf5, Srsf6, Stard9,
Strbp, Styx-ps, Synpr, Tasor, Tcf4, Tet1, Tet2, Thoc2, Tia1, Tial1, Tmem167, Tmsb10, Tmtc2, Top2b, Trp53inp1, Ttc14, Ube3a, Ubxn7, Usp16, Usp29, Uty, Vcan, Wsb1, Xpr1, Ybx1,
Yme1l1, Ythdf3, Zbtb20, Zbtb37, Zc3h7a, Zcchc7, Zeb2, Zfc3h1, Zfp160, Zfp207, Zfp26, Zfp266, Zfp280c, Zfp329, Zfp40, Zfp638, Zfp711, Zfp729a, Zfp760, Zfp811, Zfp932, Zfp945, Zfp950, Zic5, Zkscan3

Gene list: Dysregulates Neighboring Galnt17 Auts2 GSE132684 5
Study: GSE132684
